# Genome-Wide Jam-C Over-Expressed Trophoblasts GSE156258 1

Organism: Homo sapiens
Source: Enrichr library RNAseq Automatic GEO Signatures Human
Set type: genes differentially expressed between conditions of a GEO RNA-seq study

Up-regulated or higher (250):
CTB-167G5.6, ETFDH, RP11-62J1.3, CAB39P1, SMIM8, MMP12, AKAP8L, TRMO, ZNF766, FUCA1, SRRD, NECAP2, SLC71A2, ZNF709, CALHM5, OPN3, ZNF565, TBC1D19, CNOT11, ZNF443, BTD, PRPSAP1, UNK, RP11-717K11.2, RP11-244H3.4,
MRPL49, ZNF57, FBXO34, TMEM203, DYNLT2, SCCPDH, KLHL8, TFB1M, UBE3C, WDR53, NRL, RDH5, SIAH2, RFX5, SKP1, SUSD1, GPRC5D, AP000275.65, TMEM237, SNX7, NADK, ALX1, RMND1, PDIK1L, SMIM11,
ZXDC, ERMP1, SH3BGR, TTK, CCDC74B, MRPL22, ZNF114, TIMM23, STT3B, SCPEP1, BORA, RPL5P23, IDH1, ADGRA3, PDXP, GALM, USP28, SNX32, ZNF639, DQX1, CABLES1, RP11-529K1.3, OSBPL10, C17orf67, STRBP,
SPATA22, ADAM21, RNF103, RP11-507K12.1, SH3GL3, ENPP4, NUBP1, RP11-949J7.8, ZC2HC1C, WDR64, USP43, SLC49A4, PSG7, MED10, ERICH5, KBTBD4, MPZL3, GUSBP9, KDF1, ITGB1P1, DUXAP8, CSF2RA, RBM34, RP1-130H16.18, TMEM117,
ZNF589, RERG, PSMC1P1, SLC36A4, HMGB1P14, ZNF394, NUDT16L1, EHHADH, ANOS1, GLMN, RIBC1, FAM187A, C1QTNF3-AMACR, NEK3, NFE2, PSMB5, RP11-500M8.7, ENPP2, GADD45G, AL109923.1, EPB41L3, RP11-191A15.1, CNTF, TBCEL, PTGES3L-AARSD1,
ZNF285, GLRX5, ERO1A, PSG4, RP1-39G22.4, HYAL2, KLHL2, UBTD2, OSER1, YAE1, ZNF251, CCNQ, RP1-302G2.5, ITIH3, MRPS28, BIVM-ERCC5, NUDT15, TMEM11, MYT1L, NSMCE3, CCNE2, RNF34, RASL11B, BAALC, POLR2C,
DDI2, CFAP418, BEX4, SPIDR, XTBD1, DCP1A, ARMS2, STYXL1, PYURF, RPL7P1, PHAF1, ARPIN-AP3S2, SIAH1, NUDT6, ORC3, GCLC, CGRRF1, ACTRT3, GSPT1, AC006116.27, PSTK, CTD-2331H12.8, JAM3, SOWAHC, TLCD4-RWDD3,
TM9SF3, SUN3, ZNF8-ERVK3-1, PIGU, SENP8, DHFRP1, TRIM6-TRIM34, ZNF600, NTN4, COMMD3-BMI1, TAF9, MAGEA2B, LCTL, VWA5A, CRBN, GBP2, M1AP, PRDM4, TTC13, RAB43P1, COA7, CCNJP2, ZFYVE21, WDR12, MSANTD3-TMEFF1,
ZNF425, THBD, E2F1, MRPL46, DUSP12, LIN52, SPIN3, AC107982.4, CAB39, TMEFF1, CCT8P1, RP11-166B2.1, GLB1L, COPRS, MICOS10-NBL1, ASIC4, LIAS, HS6ST2, PRICKLE4, NVL, CASP6, KRT8P3, PSG9, GRB10, HIBCH,
TOP2B, SRSF9, PINK1, SPAM1, ABHD6, PEX7, LAPTM4B, YRDC, VTA1, PAIP1, ZSCAN32, KDM1A, LGI1, MYD88, CCNB1, NOP2, ZNF586, KICS2, ARHGEF33, FAM3C2P, AKAP3, ZNF283, ZNF214, COX10, MTHFS

Down-regulated or lower (250):
LSM12P1, CCN1, SPEG, PDZPH1P, AGMAT, LPO, SLC7A5, HERC2P5, OR7A5, IGSF6, RP11-504P24.3, BCL11A, HECTD2, TNRC6B, WDR88, FAM157A, FN3K, CATSPERB, DNAH2, CTC-281F24.3, CROCCP3, LMTK2, P2RY2, PRDM15, ARHGEF18,
TSSK4, HSP90AB2P, TTC7A, PPP1R3E, ENC1, BCLAF3, SHROOM4, RP3-355L5.3, DPYD, ATP6AP1L, XKR4, SLC16A3, RNF2P1, SH3GL1P1, TONSL, MEI1, NPIPB9, POU5F2, CAMK1D, FHL3, RPL36AP48, ITGAX, RIPK3, RUSC2, ARL10,
HP, GOLIM4, GCSAM, SEPTIN1, CASK, PLEKHM1P1, STK11IP, ACVRL1, UNC5C, TTC16, SMAD9, GLYCTK, SPDYE11, LBX2, TNRC6C, PAFAH1B3, HSPD1P11, NUTM2D, NPPA, CNOT12, CYP4F8, ANKRD13B, PIGQ, ARHGEF11, PLK5,
TEX9, NRXN3, IGSF1, SSBP3, ZNF385A, KB-1980E6.2, PEX5, CPQ, CEP250, RP11-697N18.3, PCLO, NSUN5P1, ACSM2A, HNRNPH1, RP11-428G5.7, ZNF887P, RP11-801G16.2, BNIPL, HMOX1, SPDYE9, FHOD1, GOLGA8A, ZNF280B, HSPA1L, ZBTB34,
B4GALT1, WI2-89927D4.1, ABCA5, FMN1, RP11-64D22.1, MYEF2, GPR75, ALDH1L1, C8orf44, CLCN2, BNC2, BCL9, SLC4A3, BACH2, C1orf56, FRG1CP, RP11-586D19.1, QPCTL, PTPRN, SLC22A20P, TSSK3, TM7SF2, ARMCX7P, LYSMD1, HMGB1P41,
CUL9, SLC26A8, CCDC183, ANKRD52, NDRG2, LDLRAD4, ONECUT3, GARIN5A, LIMK1, CLEC4E, SMAD6, MARCKSL1P2, GOLGA2P7, PLA2G2D, SAMD11, FAM227A, AC004057.1, COL14A1, TTC6, MDFI, CACNB1, CYP2B7P, E2F2, ZSCAN29, SPDYE8,
CHKB-CPT1B, NMT1, PRXL2B, MATK, TRIM62, ANKRD19P, MTCO1P12, RP11-44F14.1, ADAM22, KCNE1, ZNF767P, PNMA8A, GPC2, DNAH10OS, FBLN7, ZNF524, POLRMT, JAKMIP2, ADCY10P1, WIPF3, RP11-139K1.2, RASSF3, RP11-1023L17.1, ADD2, SLC14A1,
CELSR2, BCL7A, MTND5P2, SPDYE10, CICP14, PIGR, TCEA1P2, AMD1P4, G6PC1, DALRD3, ACTG1P9, UPB1, LRRC37A17P, RBM44, ADAMTSL3, LILRB1, XKR5, AARD, LRWD1, INO80B-WBP1, FKBP10, PNPLA6, SCGB2B2, WASH2P, ZNF780B,
FAM106A, CTD-3088G3.8, TEPSIN, MPPED2, FAXDC2, RGPD6, NACA4P, PPP2R2B, PKD1L1, RP11-295B17.6, INA, POLE, UBAP1L, PLEKHN1, SLC29A4, RP11-577H5.5, GPC1, LRRC2, AHNAK, MYADM, MISFA, SLC25A39P1, ST3GAL2, FA2H, SLC15A2,
CENATAC, ARGFXP2, WNT9B, CREBRF, CRX, TMEM63B, DAGLA, SAG, OR2A20P, EVL, MYL5, C13orf42, PAOX, ITGA11, TBC1D16, FOXO4, SRRM3, LASP1NB, RP11-47I22.4, SLC35G5, PLEKHM1, PCDHGA8, GAB3, KIFC2, EGR3

Study: GSE156258
